Organism: Homo sapiens
Source: Enrichr library LINCS L1000 Chem Pert
Set type: genes differentially expressed after treatment with a drug or compound
Resource: https://clue.io/

Up-regulated or higher (27):
- ABCG2 (ATP binding cassette subfamily G member 2 (JR blood group))
- ADGRE5 (adhesion G protein-coupled receptor E5)
- ADGRG1 (adhesion G protein-coupled receptor G1)
- BST2 (bone marrow stromal cell antigen 2)
- CD36 (CD36 molecule (CD36 blood group))
- CD44 (CD44 molecule (IN blood group))
- CEMIP2 (cell migration inducing hyaluronidase 2)
- COL1A1 (collagen type I alpha 1 chain)
- CPS1 (carbamoyl-phosphate synthase 1)
- CRABP2 (cellular retinoic acid binding protein 2)
- FABP4 (fatty acid binding protein 4)
- FOXO4 (forkhead box O4)
- IFI6 (interferon alpha inducible protein 6)
- INPP1 (inositol polyphosphate-1-phosphatase)
- ISG15 (ISG15 ubiquitin like modifier)
- LAPTM4B (lysosomal protein transmembrane 4 beta)
- MATN2 (matrilin 2)
- MNAT1 (MNAT1 component of CDK activating kinase)
- MT1X (metallothionein 1X)
- PROM1 (prominin 1)
- PTGS2 (prostaglandin-endoperoxide synthase 2)
- RCAN1 (regulator of calcineurin 1)
- RHOV (ras homolog family member V)
- SLC26A2 (solute carrier family 26 member 2)
- SNAP25 (synaptosome associated protein 25)
- UBE2L6 (ubiquitin conjugating enzyme E2 L6)
- VAT1 (vesicle amine transport 1)

Down-regulated or lower (22):
ADI1, AGR2, ATF5, AUTS2, CHI3L1, CKS2, COCH, CXCL10, FST, HMGB2, KLK11, LTF, MUC5B, PDE4DIP, PLAGL1, PLBD1, SLC25A6, SPAG7, TCF4, TP53, TWIST1, ZBED1

Gene set: LJP008 A549 24H-pracinostat-0.12
